# CPC006 HCT116 6H-lonidamine-177.6

Organism: Homo sapiens
Source: Enrichr library LINCS L1000 Chem Pert
Set type: genes differentially expressed after treatment with a drug or compound
Resource: https://clue.io/

Up-regulated or higher (108):
AAGAB, AASS, ACO2, ADAMTS8, ADCY2, ADH5, ALDH1L1, ALG8, ALPG, AMACR, ANP32A, APOE, ASCC3, ASCL1, ASMTL, ASRGL1, ATAD2, ATP11A, AUP1, BEX4, BHLHE40, C11ORF48, C2CD5, CALM1, CAPN10,
CCL25, CDC14B, CDHR1, CDK5R1, CEP104, CEP76, CLCNKB, CLEC4A, COL4A3, COQ8A, CORO2B, COTL1, CPED1, CROCC, CRTAP, CRTC1, DCAF10, DLEC1, DNAH9, DNAL4, DPYSL4, DR1, DYNC2LI1, ERLIN1, FBXL12,
FOXC2, FZD1, GAPDH, GJB3, GNG5, GPX3, GRID2, H2BC8, HEY1, HLTF, HSD17B11, IDH3A, IER3IP1, IFNW1, IL16, IL27RA, ING1, JUN, KCNJ1, KIF5C, KRT31, LMO4, LSM14A, MAGOHB, MAIP1,
MEAK7, NCAPD2, NOSIP, NSDHL, NSG2, P2RY14, P2RY2, PCDH7, POLD4, PRCP, PRDM16, PRKCI, PRPF18, PTK2B, RAB3GAP1, REX1BD, RGS9, RPA2, SASH3, SLC27A3, SLC5A6, SNCA, STX1A, TAF1D, TM4SF1,
TMEM97, UBQLN2, UCP3, UTP25, VWA7, ZWILCH, ZWINT, ZXDB

Down-regulated or lower (44):
- ADAM28 (ADAM metallopeptidase domain 28)
- ALDH18A1 (aldehyde dehydrogenase 18 family member A1)
- ALOX5 (arachidonate 5-lipoxygenase)
- AMPH (amphiphysin)
- ANKRA2 (ankyrin repeat family A member 2)
- APLP1 (amyloid beta precursor like protein 1)
- ARHGAP11A (Rho GTPase activating protein 11A)
- ATP2A3 (ATPase sarcoplasmic/endoplasmic reticulum Ca2+ transporting 3)
- BAHCC1 (BAH domain and coiled-coil containing 1)
- BLCAP (BLCAP apoptosis inducing factor)
- BMP5 (bone morphogenetic protein 5)
- C6orf62 (chromosome 6 open reading frame 62)
- CALR (calreticulin)
- CCND3 (cyclin D3)
- CDC45 (cell division cycle 45)
- CLINT1 (clathrin interactor 1)
- CLTCL1 (clathrin heavy chain like 1)
- CREBL2 (cAMP responsive element binding protein like 2)
- DDB1 (damage specific DNA binding protein 1)
- DNAJC1 (DnaJ heat shock protein family (Hsp40) member C1)
- DTNB (dystrobrevin beta)
- DUSP3 (dual specificity phosphatase 3)
- EED (embryonic ectoderm development)
- EID1 (EP300 interacting inhibitor of differentiation 1)
- ETHE1 (ETHE1 persulfide dioxygenase)
- GABRR2 (gamma-aminobutyric acid type A receptor subunit rho2)
- HGF (hepatocyte growth factor)
- HLA-DMA (major histocompatibility complex, class II, DM alpha)
- HLA-DRB6 (major histocompatibility complex, class II, DR beta 6 (pseudogene))
- HSPG2 (heparan sulfate proteoglycan 2)
- ICAM1 (intercellular adhesion molecule 1)
- IL15 (interleukin 15)
- LHCGR (luteinizing hormone/choriogonadotropin receptor)
- LINC00588 (long independently transcribed non-coding RNA 588)
- LINC01565 (long independently transcribed non-coding RNA 1565)
- PKLR (pyruvate kinase L/R)
- PRR15L (proline rich 15 like)
- RRP12 (ribosomal RNA processing 12 homolog)
- RXYLT1 (ribitol xylosyltransferase 1)
- SLC1A1 (solute carrier family 1 member 1)
- TAPBPL (TAP binding protein like)
- TBC1D1 (TBC1 domain family member 1)
- WNT7A (Wnt family member 7A)
- WSB2 (WD repeat and SOCS box containing 2)
